CPC014 HT29 6H-BRD-K35483542-10.0
Homo sapiens, Enrichr library LINCS L1000 Chem Pert

Set type: genes differentially expressed after treatment with a drug or compound
Resource: https://clue.io/

Up-regulated or higher (24):
PIP4K2C, NPBWR2, PMP22, PMPCA, APOE, ELP1, EPRS1, BAG3, ST3GAL6, NR0B1, ATP6V1E1, ZNF862, ADGRE5, MYO1F, PTK2B, ITGB3, CMAS, EPS8, PLCB3, TRIM13, DTNA, HAVCR1, CNOT6, TBC1D1

Down-regulated or lower (4):
- CADM4 (cell adhesion molecule 4)
- CORIN (corin, serine peptidase)
- GRN (granulin precursor)
- GTF2E2 (general transcription factor IIE subunit 2)
